Organism: Rattus norvegicus
Source: Enrichr library DrugMatrix
Set type: genes differentially expressed in rat or human cells and tissues after a compound
Resource: https://ntp.niehs.nih.gov/drugmatrix/

Up-regulated or higher (296):
Ptcd3, Clic5, Rasa3, Ppp1ca, Ola1, Apoe, Rps17, Jchain, Usp3, Rnpep, Pip4k2a, Tmem256, Nr1h3, Sh2b2, Rere, Cc2d1b, Vim, Pan3, Trnt1, Kmt5c, Gda, Dpp7, Mif, Sert1, Slpi,
Wipf1, Pold4, Sf3b2, Hexa, Unc93b1, Bri3, Hip1r, Tbc1d2b, Rnaset2, Plac8, Cenatac, Nsa2, Rps19, Rfc1, Ttc1, Slc35b2, Swi5, Septin9, Rexo2, Psmd13, Pklr, Gnb1, Adamtsl2, Tmem223, Arhgap45,
Ints13, Ndufb8, Ldha, Fam120a, Manbal, Trap1, Mcpt1, Tnpo3, Mrpl16, Psmb10, Glul, Anapc11, Nsun2, Arap1, Rpl39, Ptprj, Eif2s1, Syk, Pik3cd, Dus1l, Chpf, Tcof1, Lamp1, Arhgef18, Ddx39a,
Hspa8, Rps10, Tbca, Psmd4, Pmvk, Ccdc12, Flna, Mvd, Il16, Cmtr1, Tnip1, ARD1, Rarres2, Numa1, Dnajc3, Copz1, Rpl12, Amigo3, Stat2, Gsta3, Gstp1, Mtarc2, Rpl29, Psmc4, Bag6,
Pitpnm1, Trrap, Git2, Fbl, Baz1a, Tmem176a, Cox14, Rps3a, Psmb3, Traf3ip2, Dnase1l3, Dennd4b, Cyb561a3, Marf1, Orm1, Ldhb, Puf60, Zfp707l1, Fbln5, Isyna1, Manf, Cbll1, Arhgef3, Sub1, Eif3h,
Kmt2b, Zfp219, Mgmt, Ppp3ca, Acta2, Gpx3, Lsp1, Cabin1, Pfdn1, Btf3, Fkbp11, Cavin3, Ypel3, Sar1b, Hmgn3, Vps36, Ndufa5, Cd37, Sertad1, Jak3, Eva1b, Ezr, Cdv3l1, Traf3ip3, Nek7,
Nit1, Gsta2, Psmd2, Use1, Pgap6, Ddi2, Ptp4a3, Cops4, Adprs, Adgre5, Map4k3, Psme1, Nop53, Naxe, Tnfrsf9, Tmem50a, Psma4, Stt3b, Eif3g, Serp1, Lamtor2, Txnip, Map2k5, Notch2, Cnp,
Pts, Ip6k1, Gtf3c2, Rhog, Ehd2, Aif1, Lat, Pitpnb, Tmem134, Sdhb, Clk4, Rassf5, Acsl4, Shisa5, Srrm2, Sae1, Clpp, Glmp, Rpl21, Cln6, Septin1, Mfge8, Zdhhc16, Rcor1, Klc2,
Cisd1, Scn7a, Ap2m1, RGD1561181, Clu, Srp68, Lrp1, Bloc1s2, C1qa, Gmfg, Prcc, Zeb1, Rab4b, Polr1h, Creld2, Arl5c, Mesd, Ppa1, Npc2, Ntmt1, Coro1b, Tmem43, St3gal6, Baz1b, Stk38,
Tyrobp, Kansl2, Sdf2l1, Cybc1, Ptpn18, Hspa5, LOC312678, Chd3, Ythdf1, Bms1, Htra1, Stat3, Terf2ip, Tmed9, Rpl32, Dalrd3, Rps6, Atp6v0b, Cib1, Fnbp4, Capg, Plcg1, Lck, Sft2d1, Cuta,
Cdipt, Fbxl3, Arrb2, Ndufa10l1, Lime1, Rps20, Prkd2, Zup1, Ppp1r18, Spcs3, Srsf5, Stk10, Snn, Atp13a1, Cxcl12, Slc12a7, Dennd6a, Septin4, Serping1, Cox7a2l, Entrep3, Erp29, Ndufaf8, Itm2c, Msl2,
Gpsm3, Prkd3, Limd2, Akr1a1, Yrdc, Osbpl9, Itpa, Copb2, Laptm5, Fmnl1, Eif5, Smap2, Eef1b2, Smad5, Cotl1, Wtap, Atg16l1, Mat2b, Ccdc22, Wbp1l, Arhgdib

Down-regulated or lower (304):
Abcb10, Abhd8, Acyp1, Adora3, Akt2, Alad, Alas2, Alox15, Amy2-ps2, Ankrd13c, Anp32e, Anxa1, Araf, Arf4, Arf5, Arhgap27, Asic3, Atosb, Atp1b3, Atp2b1, Atp5f1a, Atp5mf, Atp5pb, Baat, Banf1,
Bcap31, Bcas2, Bnip3l, Bpgm, Bst1, Btbd1, C1h19orf12, C1qc, Ca2, Calm2, Capn15, Cav1, Cblb, Ccl5, Ccl6, Ccna2, Cd36, Cd44, Cd48, Cd63, Cd74, Cdc42, Cdca4, Cdk1, Cdkn2c,
Cdr2, Cela1, Cenpt, Cept1, Cfl1, Chst10, Clcn1, Clec4a3, Clps, Clta, Cltc, Cmpk1, Cndp1, Col4a1, Cox5a, Cpa1, Cpb1, Cpeb4, Creg1, Cs, Csde1, Csrp1, Ctbp1, Ctla2a, Ctrl,
Ctss, Ctsz, Cyb5a, Cycs, Dapk1, Ddx24, Ddx42, Dek, Dennd5a, Dhrs11, Dnajc8, Dnajc9, Dstn, Dusp7, Dut, Ece1, Eef1e1, Eif4e2, ELA2, Emb, Faap24, Fam117a, Fam174a, Fbxo7, Fcmr,
Fcna, Fech, Foxa3, Fth1, Gabarap, Gadd45a, Gata1, Gclm, Gdi2, Ghdc, Gp2, Gpnmb, Grn, Gypc, H2ax, Haus4, Hck, Hemgn, Hipk1, Hk1, Hmbs, Hmga2, Hmgb1, Hmgb2, Hnrnpa1,
Hnrnpf, Hnrnpk, Hprt1, Hrg, Hsbp1, Hspe1, Ifrd2, Incenp, Inhbe, Itgb1, Ivns1abp, Katnbl1, Kel, Khk, Kifc1, Kmt5a, Lage3, Lcp1, Ldhal1, Lgals3bp, LOC100910973, LOC120102456, LOC366772, LOC498277, Lsm5,
Ltbp4, Lyz2, Maf, Marcks, Mdh2, Memo1, Mgp, Micos10, Mier1, Minpp1, Mki67, Mknk1, Mkrn1, Mmp14, Mmp2, Mpst, Msl1, Mta2, Mthfd2, Mxd4, Myadm, Mybl2, Myh9, Ncapd2, Ndel1,
Nedd4, Nedd4l, Nfe2, Ninj1, Nlgn2, Nop58, Npm1, Nptxr, Nxt1, Pabir1, Pcbp1, Pck2, Pcna, Pecr, Pgk1, Phb2, Pilrb2l2, Pla2g1b, Pld2, Pole4, Pon2, Popdc2, Ppp1cb, Ppp2r1b, Ppp4r3a,
Prc1, Prdx1, Prdx2, Prg2, Prph, Psma1, Ptpn11, Ptpn6, Ptprc, Rab11b, Rab5if, Racgap1, Rack1, Rad23b, Raly, Rbm3, RGD1564906, Rhoa, Rnasek, Rnf10, Rpl10, Rpl6, Rps7-ps20, Rpsa, Rrm1,
Rrp7a, Rsad2, RT1-Da, S100a4, S100a9, Sars1, Sdcbp, Sdhd, Sec11a, Secisbp2l, Selenof, Selenop, Selenow, Sf3b3, Sh3bgrl3, Shmt2, Slc16a1, Slc25a3, Slc40a1, Smim14, Snrpb, Snrpel1, Snw1, Snx3, Sod1,
Sparc, Spon2, Srgn, Srsf11, Stmn1, Stmp1, Stradb, Sycn, Sypl1, Tacr1, Tagln, Tagln2, Taldo1, Tceal8, Tfrc, Thada, Timm23, Tln2, Tmcc2, Tmed2, Tmem14c, Tnf, Tns1, Top1, Tpm4,
Trak2, Trim5, Tsc22d4, Tspan3, Tubb4b, Tubb5, Txn1, Uba2, Ube2b, Ube2j2, Ucp2, Uhrf2, Uqcrh, Urod, Usp7, Vcam1, Vdac3, Vegfa, Vmp1, Vps51, Wbp2, Xpo7, Ybx3, Ypel4, Zc3h15-ps3,
Zfc3h1, Zfp36, Zfp638, Zmynd8

Set: N-Nitrosodiethylamine-34 mg/kg in Saline-Rat-Spleen-5d
